# CPC006 SKLU1 6H-pifithrin- ?-10.0

Organism: Homo sapiens
Source: Enrichr library LINCS L1000 Chem Pert
Set type: genes differentially expressed after treatment with a drug or compound
Resource: https://clue.io/

Up-regulated or higher (66):
- AAGAB (alpha and gamma adaptin binding protein)
- ABHD2 (abhydrolase domain containing 2, acylglycerol lipase)
- ACTL8 (actin like 8)
- AHNAK (AHNAK nucleoprotein)
- AK2 (adenylate kinase 2)
- AMZ2 (archaelysin family metallopeptidase 2)
- ARHGAP28 (Rho GTPase activating protein 28)
- ARHGDIA (Rho GDP dissociation inhibitor alpha)
- ARID5B (AT-rich interaction domain 5B)
- ATP11B (ATPase phospholipid transporting 11B (putative))
- AZGP1P1 (AZGP1 pseudogene 1)
- BBX (BBX high mobility group box domain containing)
- BLTP2 (bridge-like lipid transfer protein family member 2)
- BSPRY (B-box and SPRY domain containing)
- CCDC15 (coiled-coil domain containing 15)
- CENPC (centromere protein C)
- CEP135 (centrosomal protein 135)
- CHD3 (chromodomain helicase DNA binding protein 3)
- CLDN7 (claudin 7)
- CLN5 (CLN5 lysosomal BMP synthase)
- CMKLR1 (chemerin chemokine-like receptor 1)
- CNTN1 (contactin 1)
- CROCCP2 (CROCC pseudogene 2)
- CXCL2 (C-X-C motif chemokine ligand 2)
- DCUN1D4 (defective in cullin neddylation 1 domain containing 4)
- DICER1 (dicer 1, ribonuclease III)
- DNAI2 (dynein axonemal intermediate chain 2)
- DNTTIP2 (deoxynucleotidyltransferase terminal interacting protein 2)
- DVL1 (dishevelled segment polarity protein 1)
- EIF1B (eukaryotic translation initiation factor 1B)
- ELK4 (ETS transcription factor ELK4)
- ELOVL2 (ELOVL fatty acid elongase 2)
- EMC7 (ER membrane protein complex subunit 7)
- FGFR4 (fibroblast growth factor receptor 4)
- FOXF1 (forkhead box F1)
- FUT4 (fucosyltransferase 4)
- GAA (alpha glucosidase)
- GATA2 (GATA binding protein 2)
- GJB5 (gap junction protein beta 5)
- GLO1 (glyoxalase I)
- GNAQ (G protein subunit alpha q)
- GOLGB1 (golgin B1)
- HUS1 (HUS1 checkpoint clamp component)
- IL13RA1 (interleukin 13 receptor subunit alpha 1)
- INVS (inversin)
- IRS4 (insulin receptor substrate 4)
- KCNMA1 (potassium calcium-activated channel subfamily M alpha 1)
- KIF15 (kinesin family member 15)
- LGALS8 (galectin 8)
- MARS1 (methionyl-tRNA synthetase 1)
- MELK (maternal embryonic leucine zipper kinase)
- MNAT1 (MNAT1 component of CDK activating kinase)
- NARS1 (asparaginyl-tRNA synthetase 1)
- NCK2 (NCK adaptor protein 2)
- NREP (neuronal regeneration related protein)
- NRIP3 (nuclear receptor interacting protein 3)
- PHKB (phosphorylase kinase regulatory subunit beta)
- PPCDC (phosphopantothenoylcysteine decarboxylase)
- PTK2B (protein tyrosine kinase 2 beta)
- RASGRF1 (Ras protein specific guanine nucleotide releasing factor 1)
- SQOR (sulfide quinone oxidoreductase)
- STX1A (syntaxin 1A)
- TAF4 (TATA-box binding protein associated factor 4)
- UBE3B (ubiquitin protein ligase E3B)
- VIPAS39 (VPS33B interacting protein, apical-basolateral polarity regulator, spe-39 homolog)
- XK (X-linked Kx blood group antigen, Kell and VPS13A binding protein)

Down-regulated or lower (72):
- ARTN (artemin)
- AGPAT1 (1-acylglycerol-3-phosphate O-acyltransferase 1)
- HUS1 (HUS1 checkpoint clamp component)
- ABHD4 (abhydrolase domain containing 4, N-acyl phospholipase B)
- JAG1 (jagged canonical Notch ligand 1)
- ASS1 (argininosuccinate synthase 1)
- EYA2 (EYA transcriptional coactivator and phosphatase 2)
- IMPDH1 (inosine monophosphate dehydrogenase 1)
- KCNK7 (potassium two pore domain channel subfamily K member 7)
- FPGS (folylpolyglutamate synthase)
- EIF3D (eukaryotic translation initiation factor 3 subunit D)
- CPNE3 (copine 3)
- PPWD1 (peptidylprolyl isomerase domain and WD repeat containing 1)
- DLAT (dihydrolipoamide S-acetyltransferase)
- ANAPC5 (anaphase promoting complex subunit 5)
- PRB1 (proline rich protein BstNI subfamily 1)
- CALY (calcyon neuron specific vesicular protein)
- HUNK (hormonally up-regulated Neu-associated kinase)
- ERG28 (ergosterol biosynthesis 28 homolog)
- GFPT1 (glutamine--fructose-6-phosphate transaminase 1)
- MFNG (MFNG O-fucosylpeptide 3-beta-N-acetylglucosaminyltransferase)
- CHRD (chordin)
- ITCH (itchy E3 ubiquitin protein ligase)
- FGFR1 (fibroblast growth factor receptor 1)
- GREM2 (gremlin 2, DAN family BMP antagonist)
- NR4A3 (nuclear receptor subfamily 4 group A member 3)
- IGFBP1 (insulin like growth factor binding protein 1)
- ADAM18 (ADAM metallopeptidase domain 18)
- IFNW1 (interferon omega 1)
- PPP1CA (protein phosphatase 1 catalytic subunit alpha)
- HSPA13 (heat shock protein family A (Hsp70) member 13)
- HNRNPA3 (heterogeneous nuclear ribonucleoprotein A3)
- CD164 (CD164 molecule)
- GMFB (glia maturation factor beta)
- ATIC (5-aminoimidazole-4-carboxamide ribonucleotide formyltransferase/IMP cyclohydrolase)
- C11orf71 (chromosome 11 open reading frame 71)
- AKAP9 (A-kinase anchoring protein 9)
- DTX2 (deltex E3 ubiquitin ligase 2)
- EAPP (E2F associated phosphoprotein)
- INPP4A (inositol polyphosphate-4-phosphatase type I A)
- ISYNA1 (inositol-3-phosphate synthase 1)
- NOSIP (nitric oxide synthase interacting protein)
- KLF3 (KLF transcription factor 3)
- OXA1L (OXA1L mitochondrial inner membrane insertase)
- CMPK1 (cytidine/uridine monophosphate kinase 1)
- AKR1A1 (aldo-keto reductase family 1 member A1)
- LRPAP1 (LDL receptor related protein associated protein 1)
- API5 (apoptosis inhibitor 5)
- GNAT1 (G protein subunit alpha transducin 1)
- CTDSP1 (CTD small phosphatase 1)
- GART (phosphoribosylglycinamide formyltransferase, phosphoribosylglycinamide synthetase, phosphoribosylaminoimidazole synthetase)
- IL1R1 (interleukin 1 receptor type 1)
- PRCP (prolylcarboxypeptidase)
- ENPP1 (ectonucleotide pyrophosphatase/phosphodiesterase 1)
- ERG (ETS transcription factor ERG)
- AGER (advanced glycosylation end-product specific receptor)
- GPR161 (G protein-coupled receptor 161)
- EPHX2 (epoxide hydrolase 2)
- DGCR6L (DiGeorge syndrome critical region gene 6 like)
- CRISP3 (cysteine rich secretory protein 3)
- ARHGEF17 (Rho guanine nucleotide exchange factor 17)
- CCDC59 (coiled-coil domain containing 59)
- GYG2 (glycogenin 2)
- ABHD5 (abhydrolase domain containing 5, lysophosphatidic acid acyltransferase)
- AKIRIN2-AS1
- IGFBP2 (insulin like growth factor binding protein 2)
- CASKIN2 (CASK interacting protein 2)
- CDC42BPA (CDC42 binding protein kinase alpha)
- EDEM1 (ER degradation enhancing alpha-mannosidase like protein 1)
- PTPRA (protein tyrosine phosphatase receptor type A)
- CALCRL (calcitonin receptor like receptor)
- GALNT1 (polypeptide N-acetylgalactosaminyltransferase 1)
